# CRCGN015_HEPG2_48H:G20

Organism: Homo sapiens
Source: Harmonizome dataset Carcinogenome Chemical Perturbation Carcinogenicity Signatures
Set type: small molecule perturbation
Association: gene-small molecule perturbation associations by differential expression of gene following small molecule perturbation
Measurement: gene expression by L1000 assay

2,4-dinitrotoluene 33.0 um perturbation at 48 h in HEPG2 (Carcinogenome)

Increased expression (70):
- FZD7 (frizzled class receptor 7)
- PACSIN3 (protein kinase C and casein kinase substrate in neurons 3)
- SH3BP5 (SH3 domain binding protein 5)
- TNIP1 (TNFAIP3 interacting protein 1)
- ST3GAL5 (ST3 beta-galactoside alpha-2,3-sialyltransferase 5)
- BACE2 (beta-secretase 2)
- NR1H2 (nuclear receptor subfamily 1 group H member 2)
- EXOSC4 (exosome component 4)
- FCHO1 (FCH and mu domain containing endocytic adaptor 1)
- EIF4ENIF1 (eukaryotic translation initiation factor 4E nuclear import factor 1)
- METRN (meteorin, glial cell differentiation regulator)
- PPOX (protoporphyrinogen oxidase)
- MAST2 (microtubule associated serine/threonine kinase 2)
- MRPL16 (mitochondrial ribosomal protein L16)
- LRPAP1 (LDL receptor related protein associated protein 1)
- SLC66A2 (solute carrier family 66 member 2)
- MRM2 (mitochondrial rRNA methyltransferase 2)
- CHAC1 (ChaC glutathione specific gamma-glutamylcyclotransferase 1)
- SRRD (SRR1 domain containing)
- SFRP4 (secreted frizzled related protein 4)
- EIF3I (eukaryotic translation initiation factor 3 subunit I)
- EPS8 (EGFR pathway substrate 8, signaling adaptor)
- DPM3 (dolichyl-phosphate mannosyltransferase subunit 3, regulatory)
- POLR2F (RNA polymerase II, I and III subunit F)
- STX18 (syntaxin 18)
- LSM6 (LSM6 homolog, U6 small nuclear RNA and mRNA degradation associated)
- SNRPD3 (small nuclear ribonucleoprotein D3 polypeptide)
- UIMC1 (ubiquitin interaction motif containing 1)
- CPZ (carboxypeptidase Z)
- TRIT1 (tRNA isopentenyltransferase 1)
- WIPI2 (WD repeat domain, phosphoinositide interacting 2)
- BIN3 (bridging integrator 3)
- AIMP2 (aminoacyl tRNA synthetase complex interacting multifunctional protein 2)
- TMEM101 (transmembrane protein 101)
- PRPS2 (phosphoribosyl pyrophosphate synthetase 2)
- COMP (cartilage oligomeric matrix protein)
- ZCCHC24 (zinc finger CCHC-type containing 24)
- PLPP1 (phospholipid phosphatase 1)
- CCDC69 (coiled-coil domain containing 69)
- RAB25 (RAB25, member RAS oncogene family)
- ARFGAP2 (ARF GTPase activating protein 2)
- TSTD1 (thiosulfate sulfurtransferase like domain containing 1)
- ISLR (immunoglobulin superfamily containing leucine rich repeat)
- KRCC1 (lysine rich coiled-coil 1)
- TREM1 (triggering receptor expressed on myeloid cells 1)
- KLHL7 (kelch like family member 7)
- RAP1A (RAP1A, member of RAS oncogene family)
- SLC22A4 (solute carrier family 22 member 4)
- GARS1 (glycyl-tRNA synthetase 1)
- SPINK1 (serine peptidase inhibitor Kazal type 1)
- SPIB (Spi-B transcription factor)
- VTA1 (vesicle trafficking 1)
- PIAS3 (protein inhibitor of activated STAT 3)
- MAD1L1 (mitotic arrest deficient 1 like 1)
- HEBP2 (heme binding protein 2)
- SFRP1 (secreted frizzled related protein 1)
- MPST (mercaptopyruvate sulfurtransferase)
- NUDT1 (nudix hydrolase 1)
- TMEM160 (transmembrane protein 160)
- SMPDL3A (sphingomyelin phosphodiesterase acid like 3A)
- AP1B1 (adaptor related protein complex 1 subunit beta 1)
- GSTT2B (glutathione S-transferase theta 2B)
- CUTC (cutC copper transporter)
- BUD23 (BUD23 rRNA methyltransferase and ribosome maturation factor)
- RUVBL2 (RuvB like AAA ATPase 2)
- ARF5 (ARF GTPase 5)
- P3H4 (prolyl 3-hydroxylase family member 4 (inactive))
- ASCC2 (activating signal cointegrator 1 complex subunit 2)
- OSR2 (odd-skipped related transciption factor 2)
- RBM10 (RNA binding motif protein 10)

Decreased expression (93):
- HSPA8 (heat shock protein family A (Hsp70) member 8)
- SYPL1 (synaptophysin like 1)
- PSMD10 (proteasome 26S subunit, non-ATPase 10)
- CXADR (CXADR cell adhesion molecule)
- HMGCS1 (3-hydroxy-3-methylglutaryl-CoA synthase 1)
- ITFG1 (integrin alpha FG-GAP repeat containing 1)
- BIRC2 (baculoviral IAP repeat containing 2)
- PECR (peroxisomal trans-2-enoyl-CoA reductase)
- STAT1 (signal transducer and activator of transcription 1)
- POLR2I (RNA polymerase II subunit I)
- NGRN (neugrin, neurite outgrowth associated)
- COG2 (component of oligomeric golgi complex 2)
- MSMO1 (methylsterol monooxygenase 1)
- RNF167 (ring finger protein 167)
- SPOCK2 (SPARC (osteonectin), cwcv and kazal like domains proteoglycan 2)
- LCK (LCK proto-oncogene, Src family tyrosine kinase)
- IL13RA1 (interleukin 13 receptor subunit alpha 1)
- IFI44 (interferon induced protein 44)
- FADS2 (fatty acid desaturase 2)
- ACAP1 (ArfGAP with coiled-coil, ankyrin repeat and PH domains 1)
- ARHGAP33 (Rho GTPase activating protein 33)
- TMEM164 (transmembrane protein 164)
- FEV (FEV transcription factor, ETS family member)
- NOCT (nocturnin)
- IFI44L (interferon induced protein 44 like)
- ERV3-1-ZNF117 (ERV3-1-ZNF117 readthrough)
- SPRR1B (small proline rich protein 1B)
- HMBOX1 (homeobox containing 1)
- RHOB (ras homolog family member B)
- IFI27 (interferon alpha inducible protein 27)
- TNFSF12-TNFSF13 (TNFSF12-TNFSF13 readthrough)
- PROZ (protein Z, vitamin K dependent plasma glycoprotein)
- MMADHC (metabolism of cobalamin associated D)
- SV2A (synaptic vesicle glycoprotein 2A)
- NOL9 (nucleolar protein 9)
- PRKCQ (protein kinase C theta)
- DDX60 (DExD/H-box helicase 60)
- GSTA4 (glutathione S-transferase alpha 4)
- EFNB1 (ephrin B1)
- IL36G (interleukin 36 gamma)
- NELL2 (neural EGFL like 2)
- TFRC (transferrin receptor)
- LAMP3 (lysosome associated membrane protein 3)
- ZNF345 (zinc finger protein 345)
- KRT6A (keratin 6A)
- AGL (amylo-alpha-1,6-glucosidase and 4-alpha-glucanotransferase)
- XAF1 (XIAP associated factor 1)
- ALDH3A2 (aldehyde dehydrogenase 3 family member A2)
- MCOLN3 (mucolipin TRP cation channel 3)
- SOSTDC1 (sclerostin domain containing 1)
- TACR2 (tachykinin receptor 2)
- PROX1 (prospero homeobox 1)
- CCNK (cyclin K)
- RBM41 (RNA binding motif protein 41)
- CCDC15 (coiled-coil domain containing 15)
- FKTN (fukutin)
- OAS2 (2'-5'-oligoadenylate synthetase 2)
- TEX10 (testis expressed 10)
- BIRC3 (baculoviral IAP repeat containing 3)
- GSK3B (glycogen synthase kinase 3 beta)
- HSPH1 (heat shock protein family H (Hsp110) member 1)
- UQCRFS1 (ubiquinol-cytochrome c reductase, Rieske iron-sulfur polypeptide 1)
- SPRR1A (small proline rich protein 1A)
- LCP2 (lymphocyte cytosolic protein 2)
- GPSM3 (G protein signaling modulator 3)
- GBP1 (guanylate binding protein 1)
- ATG16L1 (autophagy related 16 like 1)
- IL12RB2 (interleukin 12 receptor subunit beta 2)
- ITGA1 (integrin subunit alpha 1)
- P2RX1 (purinergic receptor P2X 1)
- NCKAP1 (NCK associated protein 1)
- CXCL11 (C-X-C motif chemokine ligand 11)
- FAR2 (fatty acyl-CoA reductase 2)
- CPNE7 (copine 7)
- OAS1 (2'-5'-oligoadenylate synthetase 1)
- FGFBP1 (fibroblast growth factor binding protein 1)
- LPAR3 (lysophosphatidic acid receptor 3)
- PTPN7 (protein tyrosine phosphatase non-receptor type 7)
- WNT8B (Wnt family member 8B)
- LIMA1 (LIM domain and actin binding 1)
- NOX4 (NADPH oxidase 4)
- HNRNPC (heterogeneous nuclear ribonucleoprotein C)
- SOAT2 (sterol O-acyltransferase 2)
- UBA7 (ubiquitin like modifier activating enzyme 7)
- RABEP1 (rabaptin, RAB GTPase binding effector protein 1)
- ABITRAM (actin binding transcription modulator)
- EDAR (ectodysplasin A receptor)
- TDO2 (tryptophan 2,3-dioxygenase)
- DNAJC1 (DnaJ heat shock protein family (Hsp40) member C1)
- SDHAF3 (succinate dehydrogenase complex assembly factor 3)
- RBBP9 (RB binding protein 9, serine hydrolase)
- DNAJA2 (DnaJ heat shock protein family (Hsp40) member A2)
- ALDH3A1 (aldehyde dehydrogenase 3 family member A1)
